Organism: Homo sapiens
Source: Harmonizome dataset LINCS L1000 CMAP CRISPR Knockout Consensus Signatures
Set type: gene perturbation
Association: gene-gene associations by differential expression of gene A following perturbation of gene B
Measurement: gene expression by L1000 assay

Increased expression (249):
MAP7, SSBP2, TPM4, NEBL, S100P, CSTA, ID4, GUSBP3, COG7, LYZ, RGCC, TGFBR2, FABP5, SPRR3, CD52, CHI3L1, AKAP8, DPYSL2, ALOX5AP, AGR2, CRYAB, ZNF652, ACOX2, AUTS2, ALDH3A1,
CHGB, ANGPT1, ITPR1, SPRED2, SYT1, SPRY2, GATA6, FHL1, METRN, SOSTDC1, S100A8, NPR3, CD1E, RGS13, ALDH3A2, CLU, RHOB, NDNF, ACTA1, ALDH5A1, SLC27A2, CSRP3, FAM107A, EMX2, MAOB,
TSPAN1, TPSAB1, NPIPB3, CRIP1, PRUNE2, FAR2, ABLIM1, COPS7A, ACTA2, EXOC5, ITM2A, TAGLN, EPAS1, FLRT3, KRT19, ESRP1, ELANE, CTSZ, MSMO1, ZDHHC6, B3GNT2, TMEM47, CEMIP, MGP, CRABP2,
SLC39A8, SH3YL1, HIPK3, TMEM230, ENC1, CDC42, GLUL, AKAP12, GLIPR1, CPA3, GASK1B, MID1IP1, BCL11A, TCEAL2, TCF21, CDS1, GNA13, AK1, FABP7, CCN2, KPNA4, NFATC3, KLF9, AZIN1, ID3,
MED6, CFD, MPO, ACTR2, GPM6B, PHACTR2, SCNN1A, CALB1, NREP, TNNC1, DACH1, HIP1, PKP2, DCK, SERPINB1, HPGD, NR2F1, CDK14, LPXN, NDRG1, YIPF5, ID2, BBOX1, COXFA4L2, RAB11FIP1,
CD1B, DENND1B, ZNF430, CD59, YWHAH, DUSP1, KCTD12, DLST, TOX, RSL1D1, CUX1, LRRC37A3, BIK, PPP4R3A, TPD52L1, PODXL, RARRES1, SCGB2A1, HACD3, SFRP4, RMND1, FRY, ADGRL2, KHDRBS3, PTHLH,
PEG10, NFASC, RAB23, FBLN5, TNNT1, MREG, HSPD1, CKS2, PAK1, PTGER4, ATP6V1D, TOX3, CYB5A, CTTN, PRTN3, CPE, SRSF1, PTN, SLC39A9, HSPB8, FOLR1, NIP7, OSBPL1A, KLK6, ZNF165,
CCNB1IP1, SLC16A4, GPM6A, PAWR, SELENOT, C3orf52, LMCD1, GALNT12, MAL, S100A14, COQ8A, TMEM100, CORO1C, PALLD, SYBU, PGC, HS3ST1, MRS2, PEA15, AP1S1, PLN, PTGDS, TSPAN31, RPP14, SKAP2,
ARHGEF3, CEACAM6, GATM, BMP7, ERBB4, DAAM1, BEX1, ITGAE, SYNE1, UQCRC2, ABHD17B, GTPBP8, ATP2C2, RCAN1, AOX1, CNOT4, TTN, TGFB2, TRAM1, MAGI2, REL, PPID, GNA14, TFCP2, SH3BGR,
MED21, LMAN1, RFC2, SLC1A1, PCYOX1, SET, EXPH5, OSMR, ZNF426, PDE4D, SRSF10, ELL2, GSR, NMRK1, PUDP, SDHD, RETREG1, WT1, ZNF44, TEK, ADIRF, BTF3P11, DAZAP2, PTPRN2

Decreased expression (249):
CASP10, MAGEA3, GNAS, RRAGA, NPY1R, IGFBP1, IFI6, JCHAIN, PRAME, TNFSF10, DNAJA3, IFI44, CXCL14, PLAAT4, MYH10, ISG15, FKBP11, PLIN2, SCUBE2, MMP11, AMDHD2, MCOLN1, RUNX3, CYP1B1, GAPDH,
CD40, POU2AF1, BST2, MX1, MX2, KIF13B, CCL5, FBLN2, LY6E, PGGHG, IFIT1, HERC5, RSAD2, TNFRSF10B, PIEZO1, XPO7, PPIF, ASPN, HIP1R, IFIT3, MDK, SDC1, ELOVL5, SIDT2, RPS4Y1,
PDLIM4, APOB, ST6GAL1, OAS3, HERPUD1, ZNF217, SLC39A14, XAF1, CP, PTP4A3, CPS1, SPON2, PIM1, EMP3, PARP12, OAS1, CHST2, MAGEA12, BCHE, IL10RA, APOL1, SEMA4C, SLC20A1, PLK1, ST3GAL5,
CEBPB, CTSK, NID1, DSP, SLC43A3, IFI44L, CCL8, JAG2, COL5A1, MPDZ, SOAT1, ELK3, LRP4, GBP1, TMEM140, PBLD, GNG12, MBOAT7, LYPD1, CRISPLD2, VTCN1, PDPK1, CFB, UCP2, MPP1,
TRPM4, OLFM4, FGB, ZBTB5, CXCL11, NIBAN1, SYNGR3, LUM, IFI35, EIF5A, PLAAT3, ZCCHC24, TBCD, MT2A, LEF1, OAS2, CELF1, SCD5, CMTR1, MXRA8, UQCRQ, CCL4, CPSF1, CBS, TNK2,
TAPBP, IGFBP5, FARP1, COL18A1, CROCCP2, GRP, PMEL, GOLGA8A, NME3, TBC1D9, OASL, SOCS2, GZMA, EIF5B, RNF144A, MAN2A1, PFN2, JPT2, HBZ, SH2B3, IFNGR2, PLOD2, MAGEA4, PPM1F, XPO6,
UGT2B28, PIM2, IGSF3, TNFRSF17, CYRIA, PILRB, EXOC7, BEX3, TGFB1, SMARCA2, ITIH1, IFIT2, NKG7, DENND5A, PFKL, SPARC, SDC3, TM4SF4, ADCY1, EFNA1, FUS, AHNAK, ZNF512B, SERPINA1, MGLL,
OXTR, FAM8A1, COL5A2, MELK, ARMCX3, ECE1, LOXL2, FHIP2B, CLTA, RTP4, CISH, SPOCK1, LAPTM4B, RANBP2, LGALS1, DEFB1, ABCF1, ACKR3, NDN, SDC4, CSGALNACT1, MARCKS, KANK1, LDOC1, GIMAP4,
ABCC4, CXCL10, PLXNC1, DCT, ISYNA1, CCNL2, IRF7, USP18, CAV1, THOC2, SEC24A, SKIC2, KRT17, MICALL2, LAMB1, IFIT5, TPD52, PLXNA1, GPR171, FABP1, FGFR3, KLRK1, COL9A2, GMPR, NCOA2,
RORA, RCL1, AGRN, SLC19A2, HNRNPL, ENTPD1, H1-2, ADGRG6, NPLOC4, TSPYL5, DAAM2, MT1G, JUP, HLA-DOB, VCP, MARCHF8, VAMP7, NSMF, ACADVL, LSS, SYNE3, SLC7A1, CLCN7, DVL1

Gene set: PRM2
Link: https://ncbi.nlm.nih.gov/gene/5620
